Idoxuridine
Homo sapiens, Enrichr library LINCS L1000 Chem Pert Consensus Sigs

Set type: genes differentially expressed after treatment with a drug or compound
Resource: https://maayanlab.cloud/sigcom-lincs/#/Download

Up-regulated or higher (250):
ABCA8, ABLIM1, AHNAK2, ALDH1A2, ALDH1A3, AMOTL2, ANOS1, ANXA3, ARF6, ARHGEF18, ASPN, ATG3, ATP10B, ATP6V1D, BCAS1, BLNK, BMP2, C7, CALD1, CAMP, CAPG, CASP7, CCL2, CCN1, CCN2,
CD177, CD27, CD40, CD52, CD59, CD79A, CD9, CDC42SE1, CDCA4, CDH17, CEACAM1, CEACAM5, CEACAM6, CEACAM7, CEMIP2, CHIC2, CHST15, CIAO3, CLC, CLCA4, CLIC3, CLIC4, CNTNAP2, COL10A1, COL11A1,
COL5A1, COL5A2, COL8A1, CRIP1, CRISP3, CTSK, CXCL8, DCN, DDX3Y, DEFA4, DES, DLG5, DNMT3B, DPYSL3, DSP, DUSP5, DYNLT3, ECM1, ECM2, EEIG1, EFEMP1, EHD1, EIF1AY, EMP2, EPB41L3,
EPB41L4B, EPHA3, ERBB2, ESRP2, EXPH5, EZR, FABP4, FAM111A, FBLN5, FCGR3B, FGF13, FLNA, FMOD, FN1, FXYD3, FXYD5, GAS1, GAS6, GATA6, GBP1, GPA33, GPM6B, GPRASP1, GREM1, GRINA,
HEPH, HLA-DQA1, HMG20B, HMGCS1, HPGD, HPRT1, HTATIP2, IER2, IFI6, IFITM1, IGF1, IRF1, IRF6, IRF7, ISLR, JUP, KCND3, KCTD7, KDM5D, KLK10, KLK11, KLRB1, KRT19, LCK, LCN2,
LEF1, LEFTY1, LGALS1, LMCD1, LTB, LTF, LUM, MAMLD1, MAP7, MARCKS, MARCKSL1, MATN2, MLLT11, MMP11, MS4A1, MX1, MYBL1, MYO1D, MYO5C, MZB1, NBL1, NDRG1, NEBL, NEFH, NKX3-1,
NLGN4X, NLRP2, NPC2, NPDC1, NPEPL1, NR3C2, NUTF2, OAS3, OGN, OLFM4, OLFML1, OSBPL10, PDCD4, PDLIM3, PDZK1IP1, PGGHG, PI3, PID1, PKP3, PLEK2, PLN, PLP1, PLSCR4, PMEPA1, POU2AF1,
PPP3CA, PRDX2, PRKCQ, PROM1, PRR5L, PRRG1, PTCH1, PTGIS, PTPRD, PXDN, RAB11A, RAB25, RBM34, RELB, RHBDF1, RMND5A, RND3, RPS4Y1, S100A10, S100A12, S100A14, S100A7, S100A8, SAMD4A, SAR1A,
SCGB1D2, SCUBE2, SEMA3C, SERPINB9, SH3BGRL3, SHTN1, SIGIRR, SKP2, SLC24A3, SLC26A3, SLC39A4, SLC75A1, SLC7A5, SORD, SPR, SRSF6, SSBP2, ST6GAL1, STAG3, SUPV3L1, TBC1D9, TCF21, THBS1, THBS2, TIMP2,
TMEM158, TMEM255A, TMPRSS2, TNFAIP2, TNNC1, TPD52, TPSAB1, TPSB2, TRANK1, TRAPPC6A, TSPAN13, TSPAN8, TUBB2A, TUBB4B, UBE2C, USP7, VAMP1, VAMP8, VASP, VCL, VNN1, VPREB3, WASHC4, WIPF1, YME1L1

Down-regulated or lower (243):
SEC24D, ALB, MRTFB, FBN2, CD36, CTSB, RNF128, GATM, NPTX2, COXFA4L2, TSPAN5, MRPL19, NUP85, FCER1A, DUSP4, GTF3A, KRT23, PRPF4, ZBTB18, AQP3, ANAPC10, VEGFA, ST7, SEC23A, AHR,
CALB1, PLPP1, CST3, BAG3, DCTD, UBE2E3, PYCR1, GPX3, TM2D1, ANPEP, EMX2, SOBP, U2AF1, TGDS, MYCN, PARL, PHKA2, REN, SMC1A, F13A1, TBL2, DIRAS2, ABCD3, IGFBP2, MT3,
TBL1X, KYNU, PGRMC1, MRTO4, FZD6, MSRB1, FCGR2A, PLPP3, PLCB1, GDF15, SPEN, DPYS, CD163, MINPP1, PFN2, VOPP1, IPO5, RNASE6, NEK3, FSD1, DUS4L, TSC22D1, PAM, HEBP1, METTL9,
TNFRSF11B, KAT8, PSME4, ALCAM, GK, AKR1C1, PSAT1, LRP4, HOMER1, AHCYL1, MRPL58, STC2, LRRC40, YIF1A, ITGB4, AKAP12, INPP4B, ZBTB16, PHKA1, PEX2, HILPDA, HOXB2, CCT4, ECH1, MSX1,
ASNS, BAMBI, GALNT14, GPX2, TIMM9, MECOM, DDIT4, PPP1R3C, PUDP, NTRK2, ABCC6, TMX4, TP63, NETO2, SNX7, USP13, MUC16, TRIB3, P4HTM, P3H2, VWF, PCK2, RNF6, NFE2, SMARCA1,
CRYL1, NIPSNAP2, ATP13A3, LAPTM4B, CLU, ALG5, CXCL14, OSBPL11, FKBP1B, PSMD2, SLC7A1, TRRAP, NPC1, GCNT1, POLR1D, ACSL4, ABCG1, SMAD1, CHCHD2, EPS8, STX1A, G6PD, TNFSF10, ADAM9, PCM1,
PCGF1, SPATS2L, ZMYM2, SLC38A2, KLHDC2, TLK2, AGTR1, NRGN, VSIG4, SLC17A3, SERPINA1, AKR1C2, GPR183, PDGFC, SLC7A11, MYC, HSPA5, UCK2, HEY1, ADORA2B, HAL, CHST2, RGS5, NDUFC1, C2,
LMO4, FRY, METTL5, CLGN, AKR1C3, FUT8, ETV5, CP, ETNPPL, DLX5, SLC22A5, LRP8, BHMT2, CBS, IGF2BP3, SLCO4C1, METTL22, ALDH1A1, GLUL, DLC1, FGA, ATP7A, ASPH, CDK8, FZD10,
AKAP11, IFRD1, E2F2, ASGR2, ARMCX3, ISOC1, LRRC17, CUTC, CDH6, TMT1A, PTHLH, TMED5, COG7, PARP2, PSMD11, STC1, DEPP1, TBX2, MAST4, PITPNC1, CX3CL1, ABCC3, GSTA1, GEM, TARBP1,
SHMT2, TMEM106B, GAREM1, ACVR1, AREG, F5, CAT, NFE2L2, WDR41, RAB33A, MET, SLC39A14, RIDA, HSD17B11, KCNMA1, DDIT3, MTHFD2, ERLIN1
